# Zileuton_COLO 205

Organism: Homo sapiens
Source: Harmonizome dataset Tahoe Therapeutics Tahoe 100M Perturbation Atlas
Set type: drug perturbation
Association: gene-drug perturbation associations by differential expression of gene following drug perturbation
Measurement: gene expression by RNA-seq

Zileuton perturbation in COLO 205 cell line (Tahoe Therapeutics)

Increased expression (100):
- B4GALT5 (beta-1,4-galactosyltransferase 5)
- PTBP3 (polypyrimidine tract binding protein 3)
- LRCH1 (leucine rich repeats and calponin homology domain containing 1)
- SNTB1 (syntrophin beta 1)
- ZMYND8 (zinc finger MYND-type containing 8)
- NCKAP5 (NCK associated protein 5)
- NRIP1 (nuclear receptor interacting protein 1)
- MAN1A1 (mannosidase alpha class 1A member 1)
- IFNGR1 (interferon gamma receptor 1)
- SPATA13 (spermatogenesis associated 13)
- RNF43 (ring finger protein 43)
- BTBD9 (BTB domain containing 9)
- SPATS2L (spermatogenesis associated serine rich 2 like)
- RNF149 (ring finger protein 149)
- TXNIP (thioredoxin interacting protein)
- PAN3 (poly(A) specific ribonuclease subunit PAN3)
- SLC12A2 (solute carrier family 12 member 2)
- N4BP2L2 (NEDD4 binding protein 2 like 2)
- TJP2 (tight junction protein 2)
- IL20RA (interleukin 20 receptor subunit alpha)
- TMEM62 (transmembrane protein 62)
- CPEB4 (cytoplasmic polyadenylation element binding protein 4)
- ABHD2 (abhydrolase domain containing 2, acylglycerol lipase)
- SPRED1 (sprouty related EVH1 domain containing 1)
- ZMYM2 (zinc finger MYM-type containing 2)
- PARP4 (poly(ADP-ribose) polymerase family member 4)
- PCCA (propionyl-CoA carboxylase subunit alpha)
- ELF3 (E74 like ETS transcription factor 3)
- UBR2 (ubiquitin protein ligase E3 component n-recognin 2)
- GPCPD1 (glycerophosphocholine phosphodiesterase 1)
- MACC1 (MET transcriptional regulator MACC1)
- FAT1 (FAT atypical cadherin 1)
- SORBS1 (sorbin and SH3 domain containing 1)
- PTEN (phosphatase and tensin homolog)
- HS2ST1 (heparan sulfate 2-O-sulfotransferase 1)
- UBAC2 (UBA domain containing 2)
- UTY (ubiquitously transcribed tetratricopeptide repeat containing, Y-linked)
- MGAT5 (alpha-1,6-mannosylglycoprotein 6-beta-N-acetylglucosaminyltransferase)
- MAP3K1 (mitogen-activated protein kinase kinase kinase 1)
- RALGAPA2 (Ral GTPase activating protein catalytic subunit alpha 2)
- CDC42SE2 (CDC42 small effector 2)
- TBL1XR1 (TBL1X/Y related 1)
- ZDHHC20 (zDHHC palmitoyltransferase 20)
- SERINC5 (serine incorporator 5)
- TSC22D1 (TSC22 domain family member 1)
- STK24 (serine/threonine kinase 24)
- RASSF6 (Ras association domain family member 6)
- OARD1 (O-acyl-ADP-ribose deacylase 1)
- RUNX1 (RUNX family transcription factor 1)
- RBM26 (RNA binding motif protein 26)
- ARHGEF12 (Rho guanine nucleotide exchange factor 12)
- ALPK1 (alpha kinase 1)
- ATP10B (ATPase phospholipid transporting 10B (putative))
- ARHGAP32 (Rho GTPase activating protein 32)
- EPSTI1 (epithelial stromal interaction 1)
- USP3 (ubiquitin specific peptidase 3)
- CMPK1 (cytidine/uridine monophosphate kinase 1)
- PATJ (PATJ crumbs cell polarity complex component)
- ARHGAP5 (Rho GTPase activating protein 5)
- ZBTB20 (zinc finger and BTB domain containing 20)
- YAP1 (Yes1 associated transcriptional regulator)
- RHOBTB3 (Rho related BTB domain containing 3)
- CAB39 (calcium binding protein 39)
- PRSS3 (serine protease 3)
- ADAM10 (ADAM metallopeptidase domain 10)
- MEIS2 (Meis homeobox 2)
- PRELID2 (PRELI domain containing 2)
- USP54 (ubiquitin specific peptidase 54)
- DENND4C (DENN domain containing 4C)
- PDZD8 (PDZ domain containing 8)
- AOPEP (aminopeptidase O (putative))
- HIF1A (hypoxia inducible factor 1 subunit alpha)
- ETV6 (ETS variant transcription factor 6)
- DDX17 (DEAD-box helicase 17)
- FNIP1 (folliculin interacting protein 1)
- ETNK1 (ethanolamine kinase 1)
- NPEPPS (aminopeptidase puromycin sensitive)
- ARHGAP26 (Rho GTPase activating protein 26)
- SLK (STE20 like kinase)
- GSK3B (glycogen synthase kinase 3 beta)
- CDC42BPA (CDC42 binding protein kinase alpha)
- SAMD4A (sterile alpha motif domain containing 4A)
- WDFY3 (WD repeat and FYVE domain containing 3)
- LMTK2 (lemur tail kinase 2)
- ACSL3 (acyl-CoA synthetase long chain family member 3)
- PLS1 (plastin 1)
- SH3RF1 (SH3 domain containing ring finger 1)
- FNDC3A (fibronectin type III domain containing 3A)
- MICU2 (mitochondrial calcium uptake 2)
- LRBA (LPS responsive beige-like anchor protein)
- ABHD17C (abhydrolase domain containing 17C, depalmitoylase)
- PCED1B (PC-esterase domain containing 1B)
- CTNND1 (catenin delta 1)
- HBS1L (HBS1 like translational GTPase)
- FHIP1A (FHF complex subunit HOOK interacting protein 1A)
- PHC3 (polyhomeotic homolog 3)
- BAZ2B (bromodomain adjacent to zinc finger domain 2B)
- PHF3 (PHD finger protein 3)
- CAMK2D (calcium/calmodulin dependent protein kinase II delta)
- SPTBN1 (spectrin beta, non-erythrocytic 1)

Decreased expression (100):
INTS6, TPT1, EZR, LMO7, ANXA2, EGR1, SQSTM1, HSPA5, B2M, RNF213, HSP90B1, RAB7A, PTMA, FOS, IRF1, RIGI, DNAJC3, ZSWIM6, P4HB, GMDS, PLSCR2, GAPDH, LCN2, ERN1, STAT1,
SEC31A, GCLC, HM13, RRBP1, PERP, MORF4L2, NPSR1, JUN, SP100, EFNB2, AREG, HLA-B, LOC102724023, MCL1, GOLGB1, POLR2A, TNFRSF10B, TJP1, RSAD2, DNAJC15, PKM, UGDH, IFI6, ACTG1, RPS6,
RPL23, TMSB10, NABP1, ZC3HAV1, BLZF1, CYP3A5, FTL, FOSB, PHACTR4, ITPKC, RPL35A, FUS, ARIH1, HNRNPA2B1, EIF2AK3, S100A10, SPAG9, HCN1, TM4SF19, LMNA, SLC16A3, CYSTM1, STS, UBAP2, PDIA3,
MT2A, DDIT3, RABGEF1, MX2, IFI27, CALR, PLSCR1, VCL, HSP90AA1, CALU, TOP1, HMGCS1, LYZ, MX1, DUSP10, PABPC1, PPP1R15A, MYO1E, RPLP1, LAMA4, ANXA1, ACTN4, TSHZ2, SEC24A, SPDYA
